PLCB3
Homo sapiens, Harmonizome dataset CM4AI KOLF21J CRISPRi Gene Perturbation Atlas

phospholipase C, beta 3 (phosphatidylinositol-specific). This gene encodes a member of the phosphoinositide phospholipase C beta enzyme family that catalyze the production of the secondary messengers diacylglycerol and inositol 1,4,5-triphosphate from phosphatidylinositol in G-protein-linked receptor-mediated signal transduction. Alternative splicing results in multiple transcript variants.[provided by RefSeq, May 2010] (NCBI Entrez Gene Database, 5331)

Set type: gene perturbation
Association: gene-gene perturbation associations by differential expression of gene A following perturbation of gene B
Measurement: gene expression by RNA-seq

Increased expression (275):
ERVFRD-1, LAT, PRG4, PDCD1LG2, EBF2, RIBC1, PNMA5, GPR12, SHISA7, KCNE1, KIAA2012, PCDHB13, GREP1, SSC5D, STAB1, CER1, ATP2B3, PCDHGB4, DPF3, HPX, HPD, CXorf65, OR2AG1, CES5A, OR10A2,
DRICH1, CD5, IL11RA, NOTO, SLC5A7, SLC26A9, SLC46A2, IDO2, BSND, C1orf116, CCDC116, CASP5, KCNJ8, FETUB, RFX6, TREML1, CRYGA, B3GNT3, XKR3, PRDM13, TNFSF9, NMUR2, RNASE1, BTBD19, SMCO3,
MAGEC3, HIPK4, GMNC, OLIG1, LRG1, RPEL1, OLFM4, OPRL1, HCRTR2, DRP2, MROH2B, GLRA3, SPDYE11, LGI1, NUDT18, NLRP9, CIMAP1D, ASB11, MLN, FOXN4, SLC2A5, TMPRSS4, SAG, MIOX, SPATA22,
PRDM7, SDR16C5, WDR93, DUSP8, TRPC7, H2BK1, INSYN1, H3C13, FYB2, MINDY4B, H3C3, TENT5D, H2BC3, CPLANE2, PLPP4, EPOP, IL16, TAS1R1, OR7C1, ITK, TRIM60, LGALS7B, C5orf58, PCDHB10, CIROZ,
MTNR1B, ATP13A4, ATP13A5, OR2A1, MAG, CD48, SAMD15, C6, GTSF1, ARMS2, IFNL3, MIP, IAPP, TLR1, SCRT2, NPIPB9, ACTA1, GPR75, CXCR4, EMP1, C2CD4D, PCDHGA7, PCDHGA2, MCCD1, RORC,
VWA3A, PRSS53, DSC1, TEKT2, TEX19, CDK20, ZCCHC12, GTF2A1L, PROK1, FIBIN, PCDHGB1, TNR, EBLN1, GCOM1, KLF4, CERKL, WFDC6, CTAGE9, EXTL1, WFDC1, RSAD2, ABTB1, TMED6, IL17REL, IRGM,
RPA4, SVOP, TBC1D28, KCNH3, LYPD5, CDH26, CDH22, POU4F1, OPTC, KCNA7, NPY2R, THEM6, LHB, OR10G3, C22orf31, BTG4, POPDC2, ITGA8, CLEC4A, SLC38A8, DAW1, ALOX15B, IL9R, STMND1, NUTM2A,
NR2E1, FGR, ANKRD55, SMIM17, TRPC5OS, LGALS14, NT5C1B, LRRC74A, INCA1, BAHCC1, MAPK8IP2, NR6A1, MYLK4, CFAP52, CA3, SOX10, ATL1, COL7A1, GSTZ1, CXXC4, TMEM67, RNF208, TNFAIP6, C8orf88, DGKH,
APBB1, SLC9C1, RNF150, TTC23, ZNHIT6, ACTL6B, SART1, TRIM25, NIF3L1, MXD4, HNRNPU, DRC11, TLCD1, CXCL1, PCDHA4, SPHK2, GPN1, TUBE1, AUNIP, ARGFX, ZSCAN32, SLC30A10, MOGAT3, DNAJB2, FERRY3,
KRR1, ZNF646, SLC10A3, BEX4, FKBP8, INSL6, ZNF225, CCDC60, CABP4, UGGT1, FOXP1, CNN1, ANAPC1, TNFRSF1A, DPEP1, OVCH1, LHCGR, FITM2, C22orf15, CERCAM, THOC6, KCNJ11, C7orf78, UBA5, SPIN3,
CDH13, PSMD14, CYP20A1, FKBP10, INTS13, RPL27, BRD9, ZNF90, MTCL3, IL4R, SNX2, BUB1, PRDX1, RPL10A, ABHD5, LRRC8E, ACBD6, AUTS2, KAT8, PLAG1, PRDM2, SVBP, ATG4B, FHAD1, MELK

Decreased expression (124):
USP2, C7orf25, CUTA, LPAR2, NLRP2, DLL1, SNAP25, PAH, PRCD, TRAF3IP3, TM6SF2, DNAI2, TMPRSS11E, FAM161B, HRK, ACSM1, LRRC56, S100A2, CBFA2T3, FAM90A1, ARRDC2, CHRNA10, ZBED6, NLRP1, KCNRG,
ASB14, PRRT1, JSRP1, AMH, RBM24, ERICH6, BHMT, SERPINI2, KLK6, FAM107A, IL1R1, MINAR2, TMEM278, CAMK2A, WFDC8, PCSK4, ACSBG2, RILP, NAIF1, TEX22, JUN, DUSP1, EPHA8, SP8, NPAT,
MAOA, XPC, TRIM46, KCTD14, RGN, TUT7, RPGRIP1, ATM, MAN2C1, CLDN11, ZNF26, SNRNP48, KIF1C, SMAD4, FAM222A, DNAAF3, ESRRB, CYP46A1, PIGS, UBR2, SAXO6, MIS18A, SV2B, H2BC17, MGA,
KLHDC9, SCART1, ASB16, TMEM14A, MYLK3, UBE4A, CSNK2A1, MTFP1, AP1S1, ZNF319, ZBED1, PCBP2, XKR8, PML, PLCB3, PXDNL, SAMTOR, KDM6B, DUT, C1orf226, SCAF11, ACBD5, UBE2V1, ST3GAL2, SPTBN4,
ALDH3A2, TMEM160, UBXN4, METTL16, GPR135, TRIM71, CHAMP1, UBA1, MFAP2, XRCC3, PLXNA4, CD44, IARS1, SNX12, CBLB, NSMAF, ODAD4, CDNF, OGT, ANGPT2, GAL3ST1, ITGA9, PRAG1, BCL2L1
